Gene set: Ouabain (Octahydrate)_LoVo
Species: Homo sapiens
Database: Harmonizome dataset Tahoe Therapeutics Tahoe 100M Perturbation Atlas
Description: Ouabain (Octahydrate) perturbation in LoVo cell line (Tahoe Therapeutics)
Set type: drug perturbation
Association: gene-drug perturbation associations by differential expression of gene following drug perturbation
Measurement: gene expression by RNA-seq

Increased expression (100):
- MSI2 (musashi RNA binding protein 2)
- EZR (ezrin)
- PELI1 (pellino E3 ubiquitin protein ligase 1)
- TMSB10 (thymosin beta 10)
- CLDN4 (claudin 4)
- IL1RAPL1 (interleukin 1 receptor accessory protein like 1)
- ANXA2 (annexin A2)
- CALB1 (calbindin 1)
- GMDS (GDP-mannose 4,6-dehydratase)
- UBE2H (ubiquitin conjugating enzyme E2 H)
- COBL (cordon-bleu WH2 repeat protein)
- POTEF (POTE ankyrin domain family member F)
- ITPRID2 (ITPR interacting domain containing 2)
- SERPINB5 (serpin family B member 5)
- F3 (coagulation factor III, tissue factor)
- EMP1 (epithelial membrane protein 1)
- MT2A (metallothionein 2A)
- ESYT2 (extended synaptotagmin 2)
- DIAPH1 (diaphanous related formin 1)
- PHLDA1 (pleckstrin homology like domain family A member 1)
- LRRFIP1 (LRR binding FLII interacting protein 1)
- ITGA6 (integrin subunit alpha 6)
- PABPC1 (poly(A) binding protein cytoplasmic 1)
- ST14 (ST14 transmembrane serine protease matriptase)
- LAMA4 (laminin subunit alpha 4)
- SH3D19 (SH3 domain containing 19)
- NFAT5 (nuclear factor of activated T cells 5)
- LOC102724023 (glutamine amidotransferase class 1 domain containing 3B)
- RBM25 (RNA binding motif protein 25)
- SHROOM3 (shroom family member 3)
- ENO1 (enolase 1)
- S100A6 (S100 calcium binding protein A6)
- SLK (STE20 like kinase)
- NCOR2 (nuclear receptor corepressor 2)
- AKAP13 (A-kinase anchoring protein 13)
- KRT18 (keratin 18)
- BRD2 (bromodomain containing 2)
- ECT2 (epithelial cell transforming 2)
- CD46 (CD46 molecule)
- DSPP (dentin sialophosphoprotein)
- PERP (p53 apoptosis effector related to PMP22)
- ALCAM (activated leukocyte cell adhesion molecule)
- TOP2A (DNA topoisomerase II alpha)
- MACC1 (MET transcriptional regulator MACC1)
- ETNK1 (ethanolamine kinase 1)
- ANXA11 (annexin A11)
- PTMA (prothymosin alpha)
- PKM (pyruvate kinase M1/2)
- KRT19 (keratin 19)
- PFN1 (profilin 1)
- TJP1 (tight junction protein 1)
- PSD3 (pleckstrin and Sec7 domain containing 3)
- TENT4A (terminal nucleotidyltransferase 4A)
- ANXA3 (annexin A3)
- IFI27 (interferon alpha inducible protein 27)
- GLS2 (glutaminase 2)
- TUBA1B (tubulin alpha 1b)
- SLC38A2 (solute carrier family 38 member 2)
- HMGA1 (high mobility group AT-hook 1)
- EEF2 (eukaryotic translation elongation factor 2)
- PSME4 (proteasome activator subunit 4)
- LDHA (lactate dehydrogenase A)
- S100A11 (S100 calcium binding protein A11)
- ANLN (anillin, actin binding protein)
- FHIP1A (FHF complex subunit HOOK interacting protein 1A)
- MT1X (metallothionein 1X)
- ARHGAP21 (Rho GTPase activating protein 21)
- HLA-B (major histocompatibility complex, class I, B)
- FRMD5 (FERM domain containing 5)
- CAV2 (caveolin 2)
- DSG3 (desmoglein 3)
- CTNNA3 (catenin alpha 3)
- MPRIP (myosin phosphatase Rho interacting protein)
- MAP3K21 (mitogen-activated protein kinase kinase kinase 21)
- MYO5B (myosin VB)
- SLTM (SAFB like transcription modulator)
- ZFP36L2 (ZFP36 like 2 zinc finger CCCH-type)
- MBNL1 (muscleblind like splicing regulator 1)
- BAIAP2L1 (BAR/IMD domain containing adaptor protein 2 like 1)
- B4GALNT3 (beta-1,4-N-acetyl-galactosaminyltransferase 3)
- MED13 (mediator complex subunit 13)
- MARCHF3 (membrane associated ring-CH-type finger 3)
- KRT8 (keratin 8)
- INSIG1 (insulin induced gene 1)
- RAPGEF2 (Rap guanine nucleotide exchange factor 2)
- CDK6 (cyclin dependent kinase 6)
- UBE2R2 (ubiquitin conjugating enzyme E2 R2)
- SLMAP (sarcolemma associated protein)
- ANO1 (anoctamin 1)
- STK39 (serine/threonine kinase 39)
- CAMK2N1 (calcium/calmodulin dependent protein kinase II inhibitor 1)
- ELF3 (E74 like ETS transcription factor 3)
- NFKBIA (NFKB inhibitor alpha)
- C6orf132 (chromosome 6 open reading frame 132)
- SLC20A1 (solute carrier family 20 member 1)
- EPCAM (epithelial cell adhesion molecule)
- USP6NL (USP6 N-terminal like)
- LRCH1 (leucine rich repeats and calponin homology domain containing 1)
- ATP2B4 (ATPase plasma membrane Ca2+ transporting 4)
- LAMC2 (laminin subunit gamma 2)

Decreased expression (100):
HSP90B1, MDM2, EPS8, PDE4D, RPLP1, RPS2, RPS6, GFPT1, ITGA2, RAD51B, PRELID2, KLF5, EXT1, CCSER1, STAT1, CANX, RPS8, ASPH, ATXN1, SMYD3, MYO1E, HSPA5, LMO7, RPL4, BACE2,
CCPG1, RNF213, RPL26, BTBD9, TPT1, ANKRD11, PARP14, IMMP2L, TBL1XR1, TMTC2, TNFRSF10B, RPS12, HNRNPA2B1, FOXP1, EXOC4, SQSTM1, VPS13C, RPS3, RPS27A, PDIA3, SLCO1B3, AGAP1, ARL15, AGR2, THSD4,
GOLGB1, RPS19, AKAP9, RPL34, PTPRG, PHF3, GCNT3, WWOX, RPS25, RPS16, NCOA7, HDLBP, RPL38, ETV6, ARHGAP29, ANK3, PTPN13, MX1, ERRFI1, NPM1, IARS1, NDRG1, GARS1, RPS23, EIF4G3,
MYO9A, TAS2R14, RPL12, RPL7, CSTPP1, RIGI, NEBL, RPL23, NAMPT, RPS20, SIPA1L1, MYCBP2, CCND2, RPL19, GOLM2, PGK1, CLIP1, NEDD4L, RRBP1, RPS6KA5, FER, MBD5, RFX3, NAP1L1, MAP4
